Organism: Homo sapiens
Source: Enrichr library LINCS L1000 Chem Pert Consensus Sigs
Set type: genes differentially expressed after treatment with a drug or compound
Resource: https://maayanlab.cloud/sigcom-lincs/#/Download

Up-regulated or higher (236):
CBS, DMXL2, GRN, AKR1B10, CSTA, GNAQ, PREPL, PEPD, SRD5A1, SLC25A46, HNMT, ASCL1, CEACAM6, RETREG2, CRIP1, SLC39A8, TRAF5, NPC2, SCD, AKR1C3, LSS, COG7, GCLC, GNAS, MLPH,
PHGDH, TSC22D3, MVP, SMC1A, TRIM14, PIK3C2B, SGCE, CCR7, GALNT14, CHGB, NPIPB3, PTER, RXRA, ORAI3, LRIF1, XYLT1, PHYH, SLC27A2, FTH1, SHMT2, LIPA, MAGEA3, EBP, CES1, S100P,
ARMCX6, LY75, PGD, IRS2, CST3, FADS2, BAALC, CD52, FASN, TOX, PLCB1, RDH11, G6PD, NEU1, HMGCS2, AKR1C2, GALNT7, MVD, JADE2, ARHGAP12, THAP11, HLA-DQB1, UAP1L1, MSMB, PIR,
BASP1, CCDC92, CYP1B1, SRC, SKAP2, PLAC8, ACP5, MTHFD2, COMT, ACSL3, ZFAND5, IFI30, PRKCB, ATF4, HSD17B7, SLC22A3, CYP51A1, MS4A3, SLC7A11, RET, PCSK1, DHCR24, ACACA, SPG11, HACD1,
PSAT1, SPON1, SSBP2, CHRDL1, HMGCS1, ASAH1, PSCA, SLC35A3, XPOT, ASNS, ASS1, HTATIP2, POU2AF1, ECH1, SLC7A1, CREB1, PPP1R3C, SQLE, POR, NUPR1, SCN3A, SORD, DDIT4, SPAG16, HS1BP3,
SLCO1B3, ALCAM, PELI2, KYNU, LPIN1, LDLR, AKR1C1, SERPINE2, VAT1, CREB3L1, ACLY, KRT19, GANAB, SULT1A1, PPFIBP2, ROBO1, HPGD, STK39, DNTT, SLC25A1, HMGCR, CHAC1, TBL1X, NQO1, CASP8,
GNAI1, CSTB, ERG28, CLGN, RAP2A, TFPI, PYCR1, ABCC3, ANGPT1, DCPH1, FADS1, ACOX2, QPRT, SLC67A1, PRUNE2, DCLK1, IDI1, GALE, MCOLN1, MID1, DDIT3, PANK3, PPARG, ALDOC, SLC3A2,
ACAT2, MAGI2, ENO2, GNPDA1, KDM3A, PAX5, ME1, SLC2A6, RNF130, CTSA, SOX11, ABHD4, TNFAIP2, ADAM10, MAGEA6, STC2, HLA-DPB1, DOCK10, SLC31A1, KRCC1, TMEM135, HERPUD1, CH25H, FUCA1, IDH1,
FDPS, SNAP25, PNMA2, SQSTM1, ACSL1, SREBF1, PCK2, DHCR7, ALDH3A1, RNF125, CEACAM5, BAD, NFASC, UPF3A, ZSCAN31, SPG21, TRIM16, ELOVL6, SIAH2, SLC38A6, GPNMB, SLC1A4, NSDHL, SC5D, MSMO1,
TRIB3, INSIG1, GALNT12, BLVRB, POLG2, ANKRD10, FDFT1, SLC38A1, TNS3, CLEC7A, FBXO11

Down-regulated or lower (249):
SELENOP MTUS1 COL17A1 TPST2 IFI6 PPP2R2A SUV39H1 CTNNAL1 SERPINE1 JUP TFR2 OASL DEPP1 WIF1 CXCL8 APOD PPDPF TCF4 DRC9 CALML3 ADGRF5 ISLR SCGB2A2 KLK5 CLTB
LRRC17 ASPN CA2 COL15A1 SMS RFNG PI3 FKBP4 NEDD9 KLK11 RFC3 DNM1L PDLIM4 NSG1 DAXX DEFB1 TLK2 TM4SF1 KRT17 CHSY1 CADM1 APOL1 SPARCL1 SRGN CAP2
RFC4 ADAMTS1 GAL S100A8 RRM2 KRT23 UAP1 KIAA0040 FILIP1L IPO13 LPL COL6A1 MCAM IFI27 SPRR1B LAMB1 COL3A1 MICAL2 DLK1 RGS4 CCN2 CCND3 GAS1 KRT14 CDSN
CSGALNACT1 DSG1 TMEM45A SEC14L1 TPPP3 CDC7 SAT1 GSTO1 COL6A2 SCD5 PLAUR LIF AMOTL2 COBL IL10RA TUBB2A COL4A5 DUSP7 SPARC GEM MX1 RTN2 PRAME DIRAS3 RPL39L
BPHL SCGB2A1 DUSP8 CNN3 CX3CR1 MMP1 PXN HIC2 RAB11FIP1 MPZL2 MAP7D1 ADAM19 SDC1 E2F2 COL5A1 KRT5 IFT25 TIMP3 DCN ATP1A1 PEG3 TUBB6 BNIP3 DDX3Y STOM
ARNT2 SCGB1D2 NPTX1 C4BPA RGS2 CD93 SERPINA3 CFI ALPK3 ARHGAP29 KDM5D TWIST1 MGP RSAD2 GJA1 CXCL14 PLAT RCAN1 RNASE1 USP13 PNKP C2CD2 TUBB2B EGR3 RGCC
RIPK4 GMPS PALMD UBL5 IVNS1ABP CLEC2B PLS3 SMYD2 COL4A1 F2RL1 IGFBP3 GPX7 COL18A1 SERPING1 BTG3 PPP2R1B SERPINF1 CPM NELL2 FCGR3B E2F3 SYNPO RAPGEF2 LYPD1 HSPA4L
CCNE2 ODC1 MYBL1 LOXL2 S100A9 ELF4 PDGFRA HABP2 TUFT1 TCTN2 EFEMP1 GPRC5A RDX KIF13B KLK6 TMEM106C SFRP4 S100A7 KLK10 ALDH1A3 KRT6B CTSV ZFP36L2 CCND2 TOMM34
RBP1 FSTL1 NID1 TFPI2 EIF1AY COL5A2 RPS6KA5 DSP RPS4Y1 IFIT2 PNMA8A STC1 PPOX F13A1 RAI14 ZWINT SCUBE2 MYCBP WWTR1 POSTN GRB7 CKS1B ECI2 CXCL2 SRRM1
TNFRSF12A CDC45 MFAP2 MT1X SELENOW CARMIL1 IFIT1 HBB VPS37B KCNJ2 ASRGL1 ANXA1 PSMD2 PLK2 HERC5 AREG OPHN1 ABCA8 FANCG GBP2 EFHD1 CDC25A RAPGEF5 SERPINI1

Gene set: R-428
